Ash2l KD mouse GSE31008 sample 1327
Mus musculus, Enrichr library Gene Perturbations from GEO

Study: GSE31008
Set type: genes differentially expressed after knockdown, knockout, mutation or overexpression of the named gene
Resource: http://www.ncbi.nlm.nih.gov/geo/

Up-regulated or higher (392):
Lelp1, Tmigd1, Or6d12, Gm9744, Zdhhc25, Lmnb1, Mgat4f, C530025M09Rik, Nkx2-3, Rdh16, Tdrkh, Jsrp1, Sgtb, Cd52, Tmem221, Gclc, C130023O10Rik, Nr2c2, Myo15a, Tcp10c, Prkg2, Anxa10, Or4n4b, Gpr183, Glycam1,
4933409G03Rik, Irf7, Ccdc185, Magea8, Lim2, Lyzl1, Gypc, Kir3dl2, Apol10b, Tmco5b, D930017J03Rik, A4gnt, Itln1, A130012F09, Nme8, Oprk1, Cyp2ab1, Gm3234, Scel, 4930463O16Rik, Gfra2, 1700001K23Rik, Il25, Mroh2b, Tmem95,
Ngp, Ffar2, Or51m1, Dlx6, Rgs13, 4931406H21Rik, 9130002K18Rik, Klhl31, BC089597, Slc49a3, 4930407I10Rik, Nr1i3, Trim15, Dync2i1, Lrrc4b, Klrd1, Misp, Bco2, Loxl3, Clca2, Ddx23, Syt6, Dipk2b, Cxcr2, Or51t4,
Or5ak25, Nrip2, 4930525G20Rik, Naip2, Arl6ip5, Gm9615, Prkag3, Il36a, Amer1, Stpg3, Fcamr, 9430034F23Rik, Cd207, LOC102633544, Speer4d, Cxcl2, Fxyd7, Noxa1, Cilp, Or7g21, Trim55, Fgb, Evx1, Fam3b, Cpxm2,
Gvin-ps6, Mtrfr, Gkn2, 4632433K11Rik, 1700010D01Rik, Aknaos, Spata4, Or2a54, Igkv8-16, Krt26, Plppr3, A530064D06RIK, Hoxc10, Or5ap2, Cylc2, F5, Nr2f1os, Nkpd1, A030001D20Rik, LOC331528, Mx2, Cwh43, Tnks2, Pbsn, 9630001P10Rik,
1700057H21Rik, Cntnap5a, Slco6c1, Ighe, Mmp14, Fbxw26, Tg, 4930528J18Rik, Fmo9, Ccdc192, Ifit3b, Eif4ebp2, Crisp1, Ankrd26, Hand2, Sprr4, Krt4, Mgp, Ajap1, Ptprh, Atp6v1b1, Adgrf5, Btla, Cldn18, Zc3h11d,
Gm9767, Emx2, Krt27, 4833414E09Rik, H1f6, Or10aa1, Igsf21, Rock1, Flg, Rbm3, Izumo3, Bmp10, Vmn1r73, 4930474N05Rik, Ppp1r36, Igsf5, Tlk2, Gip, Eml2, Htatsf1, Tmem52b, Hoxa13, 5330426L24Rik, B130016D09Rik, Or2h1,
4933412E24Rik, Aard, C1qtnf7, Ifi204, Htr7, Neil2, Plekhd1os, Hoxb13, Zbtb38, Kcnip2, H1f8, Gpr135, D630028G08Rik, Hrct1, Npy6r, Lilra5, Ifnl3, Ndst3, Entpd7, Tcap, F830010H11Rik, 5830462O15Rik, Dlx4, Shbg, 0610009K14Rik,
Nrp1, 1600027J07Rik, Cdh9, AI607873, Tnfrsf18, GM20158, 9930017N22Rik, Agr2, Cyp2d12, Cldn10, Lrrc43, Kcna6, Prdm11, Prss23os, 1700072F12Rik, Itga10, Celf3, Msx3, Pou3f2, Kcnq3, AW556556, Vax2, Heatr9, Or8g51, B4galt5,
1700129C05Rik, Bach1, Scimp, 2700054A04Rik, Mbl1, 1700121L16Rik, Gsg1l, Ccdc27, Or1e29, Cdh13, Iqcf3, 1110015O18Rik, Wnk4, H1f5, Cltrn, Adcy6, E130006D01Rik, Fam50b, Hdgfl1, D130020G16Rik, Xlr5c, Prdm16, Sult3a2, Kcnq4, Meis1,
Lrrd1, Cd209g, A630072L19Rik, Peg10, Dnali1, 1700025L06Rik, Khdc1c, 4931419H13Rik, 4930511A02Rik, Ccdc78, Zfp735, Deup1, 5730585A16Rik, Vmn1r37, Dmbt1, Strm, Mhrt, 1700029H14Rik, BC100530, A930010G16Rik, Adcy4, Oaz3, Retnlb, Mical2, Ccdc54,
6720468P15Rik, Grm1, Lcn3, Gm5431, Igf1os, 5430401H09Rik, Trpv6, 4930511J24Rik, Gm4793, H2-T3, Pdzd2, Slc39a5, 1700008P02Rik, Ptf1a, Tbx18, Kif27, 4933406I18Rik, 1700041B01Rik, 5730510P18Rik, Ccdc121, Tasl, 1700030J22Rik, Inpp1, Ncr1, Pitpnm1,
Pramel26, Mustn1, Thrsp, Dsc1, Eps8l2, 4930469B13Rik, Hmgb4, Defb20, 1700052I22Rik, 4930564C03Rik, Or13a26, Tlcd3a, 9430097D07Rik, Pnet-ps, Avil, Gtpbp4, Shox2, Lta, Nap1l5, Agxt2, Bricd5, Gpr35, Zmynd10, Vmn1r220, Serpinb1c,
1700008H02Rik, Tmem169, Nostrin, Podn, Fabp9, Ttc6, Tap2, Pom121l12, Hmg20b, Tex13c1, Trim50, Il1rapl2, Pabpc6, Clec4f, P2rx6, Dio3os, B3gat2, Dnajc12, H2-T24, Tacstd2, B3gnt3, Hmga2-ps1, 4930539N22Rik, Adcy8, Clrn3,
Defb7, Esam, Hdhd3, Dusp29, Klra10, Ifi44, Spop, Pdcd1, Foxi1, 4933406K04Rik, Dynlt4, 4933435F18Rik, Trpm6, Mnx1, 1700066J03Rik, Srp54b, Lmo2, Apba2, Zfp36l3, Atxn7l3, S100b, Gm13490, Fut7, Irf2bpl, Rgs17,
Plg, Igfbp6, Slfn14, Cyp4a29, Spata2l, Foxa1, Trav4d-4, 1700056I18Rik, Fgf14, Cd93, Slitrk3, Unc13c, Slc22a28, Slc45a3, 1700015P03Rik, Slc22a4, Pldi

Down-regulated or lower (208):
1700031A10Rik, 2010109A12Rik, 2310058N22Rik, 2310079G19Rik, 2810427C15Rik, 2810449D17Rik, 4930515G16Rik, 4930540E01Rik, 4930544G11Rik, 4933406C10Rik, 4933416I08Rik, 4933427E11Rik, 5830408C22Rik, 6030442H21Rik, 8430428J23Rik, 9430069I07Rik, A430060F13Rik, A830092H15Rik, Ccr9, Acoxl, Actc1, Actg2, Adam3, Adra1d, Ankrd55,
Ankrd63, Apoa4, Apom, Arrb1, Ash2l, B430319H21Rik, B4galnt2, BC061212, Brd8dc, C030014L02, Casp12, Catsperg1, Cbr2, Ccn4, Ccr6, Cdhr1, Cdk2, Cdk5r2, Cdsn, Cercam, Cfhr1, Chil3, Clcnkb, Clu, Cox8c,
Csf2ra, Ct55, Ctse, Cysltr2, Dbhos, Dcst2, Defb34, Dkk2, Dmrtc1c2, E130101M22, Erich5, Fam110a, Fbxw18, Flt3, Foxf1, Foxq1, Fthl17e, Fzd4, Gc, Gbp5, Gm10759, Gm20337, Gm4862, Gm6288, Gm8579,
Gm9779, Gm9801, Gpr21, Gpx2-ps1, Grin2d, Gsg1, H1f10, H1f4, Hacl1, Hbb-y, Hhipl2, Hipk4, Hus1b, Idua, Ifna2, Ifna5, Ighv6-6, Kcnh6, Klra21, Krtap13, Lars2, Lce1i, Lce1l, Lgals9, LOC102634221,
Lrrtm1, Ly6k, Mageh1, Mal2, Mamld1, Mmp2, Msantd5f1, Myoz3, Nkx1-1, Nlgn3, Nlrp1a, Npr1, Nxf3, Nxph4, Oas1b, Odf4, Ogdhl, Or10am5, Or10v5, Or11j4, Or13a27, Or2a20, Or2a51, Or2t1, Or2z9,
Or3a10, Or4c110, Or4c124, Or4p20, Or51ah3, Or51q1c, Or51v14, Or5ak4, Or5e1, Or5h22, Or5k17, Or5t9, Or6b13, Or6c2, Or6c216, Or7g32, Or8b55, Or8k22, Otos, Pak6, Parp12, Pate5, Pcdhb3, Pdc, Pdlim3,
Pla2g3, Pla2g4f, Plcxd1, Pnliprp1, Ppp1r27, Prdm6, Prkaa2, Prl3b1, Prss8, Psors1c2, Ptchd1, Rab25, Rbbp8nl, Rhbdl1, Rhox2a, Rpl3l, Rps15a-ps4, Scarf1, Scgb1a1, Sdc4, Sema4b, Serpina3j, Sft2d1, Sik1, Skint11,
Slc15a1, Slc38a5, Slc39a2, Slc4a1, Smco4, Smg8, Soat2, Spaca5, Spink2, Spint2, Stk25, Taar2, Taf7l2, Tas2r118, Tlr5, Tm4sf4, Tmem144, Tmprss13, Tnfsf14, Topaz1, Tor1b, Trh, Ubl5b, Ugt2b38, Upk3bl,
Vmn1r195, Vmn1r216, Vmn1r227, Vmn1r53, Vmn1r82, Zcchc12, Zic2, Zscan5b
